15-delta prostaglandin J2-4455
Homo sapiens, Harmonizome dataset CMAP Signatures of Differentially Expressed Genes for Small Molecules

Set type: small molecule perturbation
Association: gene-small molecule associations by differential expression of gene following small molecule perturbation
Measurement: gene expression by microarray

Increased expression (100):
- NCF4 (neutrophil cytosolic factor 4)
- AKR1C2 (aldo-keto reductase family 1 member C2)
- FGF1 (fibroblast growth factor 1)
- RHOB (ras homolog family member B)
- JUN (Jun proto-oncogene, AP-1 transcription factor subunit)
- RAB6A (RAB6A, member RAS oncogene family)
- KAZN (kazrin, periplakin interacting protein)
- ATF3 (activating transcription factor 3)
- AKR1C1 (aldo-keto reductase family 1 member C1)
- HSPH1 (heat shock protein family H (Hsp110) member 1)
- NBR2 (neighbor of BRCA1 lncRNA 2)
- PIM1 (Pim-1 proto-oncogene, serine/threonine kinase)
- ADRB2 (adrenoceptor beta 2)
- NDUFA2 (NADH:ubiquinone oxidoreductase subunit A2)
- HSPA12A (heat shock protein family A (Hsp70) member 12A)
- ITGA2 (integrin subunit alpha 2)
- SLC48A1 (solute carrier family 48 member 1)
- CETP (cholesteryl ester transfer protein)
- AMIGO2 (adhesion molecule with Ig like domain 2)
- CDH7 (cadherin 7)
- UNKL (unk like zinc finger)
- CDHR2 (cadherin related family member 2)
- ADM (adrenomedullin)
- GCNT3 (glucosaminyl (N-acetyl) transferase 3, mucin type)
- BTF3P11 (basic transcription factor 3 pseudogene 11)
- CD53 (CD53 molecule)
- EDRF1 (erythroid differentiation regulatory factor 1)
- HSPB8 (heat shock protein family B (small) member 8)
- KLHL22 (kelch like family member 22)
- ZNF516 (zinc finger protein 516)
- PAPOLA (poly(A) polymerase alpha)
- OAS1 (2'-5'-oligoadenylate synthetase 1)
- SMPD2 (sphingomyelin phosphodiesterase 2)
- CYP2C9 (cytochrome P450 family 2 subfamily C member 9)
- WRNIP1 (WRN helicase interacting protein 1)
- ANGPTL4 (angiopoietin like 4)
- RAVER2 (ribonucleoprotein, PTB binding 2)
- ABL2 (ABL proto-oncogene 2, non-receptor tyrosine kinase)
- HSPA6 (heat shock protein family A (Hsp70) member 6)
- PTPRN2 (protein tyrosine phosphatase receptor type N2)
- DKFZP434C153
- SLC7A1 (solute carrier family 7 member 1)
- DNAJB9 (DnaJ heat shock protein family (Hsp40) member B9)
- DNAJB4 (DnaJ heat shock protein family (Hsp40) member B4)
- FABP4 (fatty acid binding protein 4)
- LYPD3 (LY6/PLAUR domain containing 3)
- WDR1 (WD repeat domain 1)
- ANGPTL2 (angiopoietin like 2)
- PDE4DIP (phosphodiesterase 4D interacting protein)
- AKR1C3 (aldo-keto reductase family 1 member C3)
- TGM4 (transglutaminase 4)
- DUSP1 (dual specificity phosphatase 1)
- CXCL3 (C-X-C motif chemokine ligand 3)
- LMTK2 (lemur tail kinase 2)
- SOCS7 (suppressor of cytokine signaling 7)
- DCAF13 (DDB1 and CUL4 associated factor 13)
- PLP1 (proteolipid protein 1)
- TAF7L (TATA-box binding protein associated factor 7 like)
- LAMA4 (laminin subunit alpha 4)
- ELOVL4 (ELOVL fatty acid elongase 4)
- OSGIN1 (oxidative stress induced growth inhibitor 1)
- PTGER3 (prostaglandin E receptor 3)
- CD52 (CD52 molecule)
- AEN (apoptosis enhancing nuclease)
- NF1 (neurofibromin 1)
- SLC7A11 (solute carrier family 7 member 11)
- HSPA1A (heat shock protein family A (Hsp70) member 1A)
- ITGA7 (integrin subunit alpha 7)
- SQSTM1 (sequestosome 1)
- KIF5C (kinesin family member 5C)
- FBXL18 (F-box and leucine rich repeat protein 18)
- DDX3X (DEAD-box helicase 3 X-linked)
- LOC202181
- CCNK (cyclin K)
- PLIN2 (perilipin 2)
- SORBS1 (sorbin and SH3 domain containing 1)
- LPIN1 (lipin 1)
- RGCC (regulator of cell cycle)
- HMOX1 (heme oxygenase 1)
- SPRR2B (small proline rich protein 2B)
- STK17B (serine/threonine kinase 17b)
- TNFAIP3 (TNF alpha induced protein 3)
- LDHC (lactate dehydrogenase C)
- TNFRSF11B (TNF receptor superfamily member 11b)
- TPM3 (tropomyosin 3)
- TMEM74B (transmembrane protein 74B)
- SMAD6 (SMAD family member 6)
- DDR1-DT (DDR1 divergent transcript)
- ACTN2 (actinin alpha 2)
- FUT5 (fucosyltransferase 5)
- RND1 (Rho family GTPase 1)
- IRS2 (insulin receptor substrate 2)
- AKR1B10 (aldo-keto reductase family 1 member B10)
- KCNH2 (potassium voltage-gated channel subfamily H member 2)
- GABARAPL1 (GABA type A receptor associated protein like 1)
- KIF25-AS1 (KIF25 antisense RNA 1)
- RUNDC3A (RUN domain containing 3A)
- REPS1 (RALBP1 associated Eps domain containing 1)
- CRYAB (crystallin alpha B)
- CNPY4 (canopy FGF signaling regulator 4)

Decreased expression (99):
- SLC22A14 (solute carrier family 22 member 14)
- IFIT1 (interferon induced protein with tetratricopeptide repeats 1)
- PAQR6 (progestin and adipoQ receptor family member 6)
- MVD (mevalonate diphosphate decarboxylase)
- POU3F2 (POU class 3 homeobox 2)
- INPPL1 (inositol polyphosphate phosphatase like 1)
- PFKFB4 (6-phosphofructo-2-kinase/fructose-2,6-biphosphatase 4)
- PLSCR2 (phospholipid scramblase 2)
- CTDP1 (CTD phosphatase 1)
- C6orf47 (chromosome 6 open reading frame 47)
- FAABTP (fatty acid amide binding transmembrane protein)
- ARSB (arylsulfatase B)
- TNS2 (tensin 2)
- ZNF446 (zinc finger protein 446)
- LHPP (phospholysine phosphohistidine inorganic pyrophosphate phosphatase)
- SIRT6 (sirtuin 6)
- PRR15L (proline rich 15 like)
- IFIT2 (interferon induced protein with tetratricopeptide repeats 2)
- CXCL1 (C-X-C motif chemokine ligand 1)
- TLR1 (toll like receptor 1)
- CLDN11 (claudin 11)
- ITGB2 (integrin subunit beta 2)
- LMO7 (LIM domain 7)
- RAC3 (Rac family small GTPase 3)
- MDFI (MyoD family inhibitor)
- PSMB9 (proteasome 20S subunit beta 9)
- NFKBIB (NFKB inhibitor beta)
- BHLHE40 (basic helix-loop-helix family member e40)
- AFAP1 (actin filament associated protein 1)
- PLAT (plasminogen activator, tissue type)
- ALPK1 (alpha kinase 1)
- SPRY1 (sprouty RTK signaling antagonist 1)
- ODF2 (outer dense fiber of sperm tails 2)
- NR3C2 (nuclear receptor subfamily 3 group C member 2)
- H1-0 (H1.0 linker histone)
- SMA4
- TAB1 (TGF-beta activated kinase 1 (MAP3K7) binding protein 1)
- SEMA4D (semaphorin 4D)
- POLM (DNA polymerase mu)
- GPRIN2 (G protein regulated inducer of neurite outgrowth 2)
- KCTD15 (potassium channel tetramerization domain containing 15)
- CCP110 (centriolar coiled-coil protein 110)
- B3GALT4 (beta-1,3-galactosyltransferase 4)
- ADGRB2 (adhesion G protein-coupled receptor B2)
- CCNJL (cyclin J like)
- FAM131B (family with sequence similarity 131 member B)
- IL12RB1 (interleukin 12 receptor subunit beta 1)
- DNAH7 (dynein axonemal heavy chain 7)
- RGS2 (regulator of G protein signaling 2)
- JAK2 (Janus kinase 2)
- GNA14 (G protein subunit alpha 14)
- ARMCX2 (armadillo repeat containing X-linked 2)
- PAIP2B (poly(A) binding protein interacting protein 2B)
- SETD1A (SET domain containing 1A, histone lysine methyltransferase)
- WNT16 (Wnt family member 16)
- NPY1R (neuropeptide Y receptor Y1)
- DENND2B (DENN domain containing 2B)
- KLHL29 (kelch like family member 29)
- PALMD (palmdelphin)
- INCENP (inner centromere protein)
- PRKG2 (protein kinase cGMP-dependent 2)
- INPP5J (inositol polyphosphate-5-phosphatase J)
- C1QTNF3 (C1q and TNF related 3)
- ARHGEF10L (Rho guanine nucleotide exchange factor 10 like)
- TAGLN (transgelin)
- ATAD5 (ATPase family AAA domain containing 5)
- CDKN2D (cyclin dependent kinase inhibitor 2D)
- DNAJC12 (DnaJ heat shock protein family (Hsp40) member C12)
- LMNB1 (lamin B1)
- SPTBN2 (spectrin beta, non-erythrocytic 2)
- UNC93B1 (unc-93B1 regulator of TLR signaling)
- GIT1 (GIT ArfGAP 1)
- IGFLR1 (IGF like family receptor 1)
- PADI1 (peptidyl arginine deiminase 1)
- RNF43 (ring finger protein 43)
- CCDC85C (coiled-coil domain containing 85C)
- IL1RAPL2 (interleukin 1 receptor accessory protein like 2)
- SEMA4A (semaphorin 4A)
- TAGLN3 (transgelin 3)
- IFI6 (interferon alpha inducible protein 6)
- PLD2 (phospholipase D2)
- SERPINB3 (serpin family B member 3)
- CSRNP3 (cysteine and serine rich nuclear protein 3)
- LOC730101 (uncharacterized LOC730101)
- ZNF428 (zinc finger protein 428)
- IL33 (interleukin 33)
- BFSP1 (beaded filament structural protein 1)
- GTF2A1 (general transcription factor IIA subunit 1)
- TRAIP (TRAF interacting protein)
- VEGFB (vascular endothelial growth factor B)
- RNF122 (ring finger protein 122)
- SLC66A1 (solute carrier family 66 member 1)
- ACBD4 (acyl-CoA binding domain containing 4)
- TCEAL2 (transcription elongation factor A like 2)
- GTF2I (general transcription factor IIi)
- VGF (VGF nerve growth factor inducible)
- FZD8 (frizzled class receptor 8)
- DDN (dendrin)
- GRPR (gastrin releasing peptide receptor)
